Organism: Homo sapiens
Source: Harmonizome dataset Tahoe Therapeutics Tahoe 100M Perturbation Atlas
Set type: drug perturbation
Association: gene-drug perturbation associations by differential expression of gene following drug perturbation
Measurement: gene expression by RNA-seq

Increased expression (100):
GPRC5A, TXNRD1, ERRFI1, VIM, EZR, ERO1A, ITGB1, GAPDH, RTN4, EREG, PABPC1, RAI1, KMT2E, UAP1, SLC4A7, HSP90AB1, SLC38A2, JMJD1C, HSPA5, KMT2C, GARS1, HSP90B1, TMEM41B, NAMPT, TRIP12,
PTPN12, IGF2BP3, PPP2R2A, SPAG9, PRRC2C, HNRNPU, NPM1, TOP1, ADAM17, ZFAND3, APP, SMURF2, TM4SF1, MATR3, AHNAK, IGF2BP2, CCNL1, ERBIN, BIRC6, FXR1, KPNA4, POTEF, YWHAQ, ANXA1, NUP58,
XPO1, YWHAZ, HSPA9, ZNF292, EEF2, SYNCRIP, LDHA, CEP170, SRPK2, KTN1, PRKDC, RBM39, PAFAH1B1, WDR43, ADGRG6, ANKRD11, SRGN, SLC20A1, GPAT3, WWTR1, PCBP2, SETD5, WAC, TRA2B, TOP2A,
GCLM, OGA, GOLGA4, LUC7L2, PUM2, TRA2A, ANKRD17, CSNK1A1, YWHAE, WDR26, CSDE1, CENPF, TNPO1, ARHGAP5, MAP1LC3B, PUM1, ETNK1, CHD1, ZFR, HSP90AA1, HIF1A, ATP13A3, SREK1, MARCHF6, AP2B1

Decreased expression (100):
TP63, IMMP2L, CD44, CADM2, DST, GBE1, ZDHHC14, TNS3, PRELID2, SEMA3A, RAD51B, RNF213, EFNA5, SEMA3C, NEK10, TMSB10, PARP14, CSMD3, HLA-B, PDE10A, CFAP299, INTS6, EPHA4, DPH6, AGAP1,
SP100, IL1RAPL1, DNER, PSD3, KDM4B, RIGI, KCNMA1, DPYD, DDX60L, AEBP2, TGM2, ECE1, HDAC9, ZSWIM6, LPP, EGFR, SLCO1B3-SLCO1B7, PLSCR1, SDK1, IFIH1, HSPG2, SUMF1, ZC3HAV1, GNGT1, RASSF8,
WDR27, NPAS2, SLC25A37, NT5E, CMIP, OGDH, PATJ, EXOC4, NEDD4L, IQCJ-SCHIP1, MT2A, ABTB2, PRKCE, DDX60, ZBTB20, MYOF, PRKAR1B, DOCK1, HERC4, TIMP2, RPL38, ITGB3BP, LMNTD1, SDC4, TBC1D22A,
DENND1A, RFC3, FHIT, DNAH14, COL6A3, SCAPER, VCL, DHRSX, WFDC10B, PRG2, NEBL, RPL31, NFAT5, ALDH1A2, TPRG1, BICD1, HILPDA, CCDC57, SMAD9, LRRC49, OAS3, PRH1, MTHFD2L, PYGL, DIP2C

Gene list: Entecavir (monohydrate)_MIA PaCa-2
Entecavir (monohydrate) perturbation in MIA PaCa-2 cell line (Tahoe Therapeutics)
